Organism: Homo sapiens
Source: Enrichr library LINCS L1000 Chem Pert Consensus Sigs
Set type: genes differentially expressed after treatment with a drug or compound
Resource: https://maayanlab.cloud/sigcom-lincs/#/Download

Up-regulated or higher (248):
NSMAF, SERPINA3, CD83, PHLDA1, RFK, EFR3A, CD163, DDX41, SLC31A1, AUTS2, KLRB1, PPM1H, MEIS2, PIR, SNX11, CYP1B1, GCLC, CLU, AQP3, F12, ABCC1, CHST15, LDOC1, PDHX, STK26,
TKTL1, NAV3, TCFL5, HTATIP2, GSTA4, PIKFYVE, MAGEA4, IGF2BP3, GABRE, DEGS1, SCGB2A1, PSMD5, CCNB2, DHRS7, SFTPA2, CCR7, PIP4K2A, SFRP1, DMXL2, EPB41L4B, COL6A3, NR2F1, CHN1, TMEM158, POSTN,
PNKP, MS4A1, SLCO1B3, GPER1, TUBB6, ECM1, RAD23B, COL4A5, NXN, USP3, AZGP1, STAP1, FAM13B, ETNK1, FTH1, HNRNPAB, LXN, ABLIM1, S100A7, G6PD, FOXC1, PRKACB, WLS, FZD2, DNAJC12,
CYCS, AKR1C3, DCLK1, ERO1A, LEF1, PRAME, ABCB6, CASP8, ITPR1, RAB8A, SELL, AGTR1, PDE3B, DNM1L, SLC39A8, CELSR1, WWC1, CSTA, SOAT1, NRIP3, QPCT, GCLM, PALMD, ABITRAM, ITGA5,
HSPB8, TGM2, CR2, BEX3, CD164, S100A9, NEBL, AKR1C2, ALDH1A3, NUCB2, MAGEA6, ATP8A1, MMP9, PRPF4, STK10, BAG3, RCN1, ADGRL2, SLPI, ITPRID2, SVIL, AQP9, REEP1, CHI3L1, RRBP1,
IL7R, DIPK1A, TRIM16, NOTCH2, KYNU, ASPH, HMG20B, P2RX5, TNC, ARL4C, AKR1B10, THSD7A, RFTN1, ROBO1, ADM, PCP4, ACP2, PIGB, ALDH5A1, ZNF185, ALDH1A1, STEAP1, WFDC2, NETO2, TMEM45A,
LIMS1, NQO2, HLA-DRA, GSR, ATR, MAGEA3, FASTKD5, ME1, TMEM123, IKBKE, MAGEA12, PIP, UCHL1, MSRB2, ABHD4, CFB, GOLM1, EGFL6, RTN1, PANK3, MAGEA1, DKK1, GNAS, ACVR1, ALDH3A2,
RRAS2, PGD, ALCAM, CYP39A1, TM4SF1, SNAP25, ANKRD27, FJX1, RIT1, EYA1, TYMP, NTS, TXNRD1, TXN, DNM3, AKR1C1, CES1, TSPYL5, SQSTM1, SNAPC5, IL1R1, SLC6A6, MREG, CCDC86, ANXA1,
RUFY1, SSBP2, TDO2, HACD1, DUSP2, FBN2, CD36, SPRR1B, NKX3-1, RDH11, HSD17B12, ABCA3, NQO1, PAPSS2, HMOX1, TBC1D9, CRABP2, OPN3, DMXL1, MGLL, MAMLD1, ZNF652, KRT6A, IDS, SH3BGRL,
ACSL1, ALDH3A1, ACOT13, PLCB1, CREM, S100A8, NINL, COMT, SLC16A6, KIF20A, BCHE, ABCC4, LAMP3, TPD52, NOP16, MLLT11, WIF1, TM7SF2, ELOVL5, GLRX, ATP6V0E1, MAP4K4, UGT2B28

Down-regulated or lower (244):
DHRS2, TNFAIP2, PIPOX, PRODH, SEMA3B, FXYD6, ERP29, KLF2, INAVA, CDKN1B, HBZ, IKZF1, MUC2, GLUL, VAMP5, EIF5, TXNIP, AIF1, INHBA, PSAP, PEBP1, CXCL1, AP2A2, PPP1R13L, ID3,
CXCL9, FGL2, PLEKHM1, CISH, PLK1, HERPUD1, MEX3C, TSPAN8, DPYSL3, EFNA1, IDO1, MARCKS, F13A1, TMEM176A, ADIRF, LILRA2, DYRK3, LGALS4, COPS7A, ST6GALNAC2, HSPA2, CASP10, RHOB, SDC2, IGFBP5,
HSPA8, STEAP3, SELENOP, SPATS2L, AQP1, ALOX5, FGFR3, APEX1, SUMO3, CRLF1, ACD, KLF6, HMGB2, BPGM, DAPK1, XPO7, CX3CL1, YWHAH, CHMP4A, CLIP3, REG1A, PCNA, TSPAN4, P2RY14, ID1,
SPINK1, RPS26, CDC45, TP53, TREM2, FCGBP, VAT1, GATM, CDK5RAP3, SLC25A6, FRZB, CD200, CAPN3, DACT1, PTGS2, NANOG, RBBP8, VCAM1, EGR3, ITM2C, CXCL11, PRSS3, RRAGC, MMP3, FCGR2A,
L1TD1, KL, APOBEC3G, HTRA1, KRT19, MST1, PLAAT3, CAPG, IVNS1ABP, ATF4, DONSON, PNMA2, CAMK2N1, PPP2R5E, ANPEP, MXRA7, MS4A6A, CITED2, ST18, MYB, ANKRD10, CCND2, CANT1, PADI2, CX3CR1,
UBE2S, RAP1GAP2, METRN, CTSE, PSAT1, ZBTB18, TAGLN, GOLGA8A, AOC1, TFF2, AMIGO2, HAPLN1, AGR2, CXCL3, HS3ST1, CALB1, SPINK4, IMPDH2, ESRP1, NLGN4X, ALDH7A1, SELENOW, RBP4, AREG, TIAM1,
NAP1L3, SERPINE1, CADM1, GRK5, RYBP, SMAGP, AKR7A3, SLCO2B1, FOSB, VOPP1, CCN2, ADD3, S100P, RNF19B, TMEM176B, ERAP2, GPNMB, SPARC, IRF1, POU2AF1, STAR, PSCA, FCGR2B, DLK1, ZBED2,
PEG3, GALNT3, TLE4, POU5F1B, NPIPA1, FILIP1L, GAS6, DUT, BHLHE41, HIC2, DKK3, CIRBP, LSM5, AKAP7, RAB11FIP1, PLA2G2A, TYMS, CCNB1, FABP7, IL17RB, MFAP5, PPARG, TRMT5, SLC39A14, ZFP36L2,
NDRG1, DPYSL2, ASNS, PCSK1N, RPS5, ANK2, RCAN1, CA2, SLAMF7, CHL1, PRELP, THY1, GAB2, CHAC1, ITGB1BP1, RIDA, PRDX2, PAN2, CXCL14, INHBB, TNXB, TRIB2, GREB1, FCGR2C, EIF1,
CRYAB, SIRT3, PXMP2, BMP2, PROM1, NNMT, E2F2, RAPGEF2, PAEP, ID4, TSPAN5, CCNI, RAB5C, APBB2, FKBP1B, CRIP2, EIF5A, FOXO1, GBP1

Set: Beta-Carotene
